Organism: Mus musculus
Source: Enrichr library Drug Perturbations from GEO
Set type: genes differentially expressed after treatment with a drug or compound
Resource: http://www.ncbi.nlm.nih.gov/geo/

Up-regulated or higher (264):
1300002E11Rik, Mtap, Adh4, Sdc1, Trpv2, Gtpbp10, Zfp667, Xdh, P3h4, 6720475J19Rik, Map1lc3a, Acsl3, Fkbp10, Ces1g, Als2cl, Pltp, AU018091, Lgals3bp, Riox1, Ephx2, Aadat, Ces1e, Kdsr, Casp8, Nln,
Pcolce2, Pxmp4, Cpt2, Ffar4, 4931408D14Rik, Cyb5b, GM19270, Naaladl1, Cyp2c29, Zswim7, Lepr, Prkaa2, Abhd3, Plin5, Pir, Cmbl, Golm1, Entpd5, Mgll, 1700012B07Rik, Aldh3a2, Papln, Acadl, Pex1, Aldh1a1,
Eci2, Ca7, Cd46, Sgk2, Serpina6, Acsl4, Palmd, Eci1, Trpm4, Eps8l2, Cyp51, Slc25a34, Serpine1, Dcakd, Aspa, Tacc2, Rapgef5, Crot, Gstt2, Vldlr, Ehhadh, Trib3, AI506816, Lgals2, Arsa,
Tnfrsf12a, Scd1, Slc35f5, Soat2, Acaa1a, Bkgd, Acot8, Dgkh, Slc16a7, Dnajb9, Dennd2b, Acbd4, Defb1, Ier3, P2ry14, Nceh1, Arhgef3, Vwa8, Slc9a6, Smcp, Cidec, Adipor2, Ftl1, Fbp2, Gdf15,
Tmem82, Psmd4, Acaa1b, Lrrc39, Acacb, Me1, Aldh1a7, BC023969, Las1l, Chkb, Qpct, Cpne5, Cubn, Gpam, Slc22a5, Soat1, Reep6, Zmynd12, Krt23, 4633401B06Rik, Serinc2, Msantd4, Cyp4a10, Rab9, Tenm3,
Bbox1, Grhpr, Acot3, Arl8b, Hsd17b11, Gpat3, Rdh11, Gstm3, Shtn1, Cyp4a31, Cyp17a1, Retsat, Slc36a2, Trgv3, Hilpda, Cirbp, Kctd17, Scnn1g, Palb2, Ces1f, Slc25a30, Fgf21, Hsd17b13, Slc23a2, Rab30,
Ech1, Serpina7, Irak2, Acot1, Slc39a5, Cbr1, Acot4, B230114P17Rik, Tgoln1, Rnf186, Hsdl2, Cd1d1, Psat1, Mcrip2, Mmd, Scyl2, Atp10d, Tgoln2, Socs3, Pwwp3b, Akr1c19, Manba, Scd2, Smagp, Pbx1,
Lss, Suox, Acot2, Pgk1, Slc25a4, Rhbdf1, Baiap2l1, S100g, Them4, Creb3l3, Slc27a2, Ephx1, Hadha, Ctif, Hacd3, Plin2, Slc7a9, Decr1, Lpcat3, Abhd6, Aldh9a1, Bex2, Pdk4, Igsf5, Gadd45b,
Cyp4a14, Akr1c18, Mttp, Ten1, Creg1, Tmem120a, Cyp4a12a, Aig1, Hsd17b4, Enpp4, Mlycd, Acox1, Polr1f, Angptl4, Abcc2, Ghitm, Dusp9, Tor3a, Adtrp, Pla2g7, Cox6b2, Dhrs4, Bcl9, Fabp2, Uck1,
Epn3, Acadvl, Lrrc24, Acad11, G0s2, Sar1b, Mdfic, Inhbe, Apol7c, Tdrp, Abcd3, Cda, Alpl, Cd1d2, Hamp, Adgrg2, Ces1d, Apol7a, Aqp3, Tmem254, Trim6, Hspb8, Tlcd5, Acsl5, Vnn1,
Etfb, Fgfbp1, Etfdh, Ppcs, Raet1a, Lgals4, Fabp1, Pex11a, Cxcl10, Cpt1b, Rarres1, Slc25a20, Sh3bgrl2, Tmcc3

Down-regulated or lower (335):
0610005C13Rik, 1110006E14RIK, 1810010H24Rik, 3930402G23Rik, 4932433N03Rik, A2m, Abca6, Abca8a, Abcc6, Abcg5, Abtb2, Acnat2, Acsm1, Acta1, Agmat, Agxt, AI195470, AI464131, Prg3, Aifm3, Ak3, Akr1b7, Akr1c14, Akr1c20, Akr1c6,
Akr1d1, Alcam, Aldh1b1, Aldh1l1, Amy1, Amy2a4, Angptl8, Antxr2, Aox3, Aplnr, Apoa5, Apoc3, Apof, Apon, Aqp8, Aqp9, Arhgef26, Arrdc3, Asgr1, Asl, Aspdh, Atp8b1, Avpr1a, AW111846, AW112010,
Azgp1, B230214O09Rik, Baat, BC021614, BC025446, BC048546, BC089597, Bche, C1ra, C1rb, C1s1, C4b, C4bp, C8a, C8b, C9, Ca3, Ca5a, Calml4, Ccl9, Cd177, Cd274, Cdc14b, Cdhr2, Cdkn1c,
Cdo1, Ceacam1, Ces1c, Ces2a, Ces3b, Cfh, Cfhr1, Cldn3, Clec2h, Clec5a, Col14a1, Col27a1, Col3a1, Cpm, Cpn2, Cps1, Ctsh, Cutal, Cxcr4, Cym, Cyp2b9, Cyp2c23, Cyp2c37, Cyp2c39, Cyp2c50,
Cyp2c54, Cyp2c68, Cyp2c70, Cyp2d10, Cyp2d26, Cyp2d9, Cyp2e1, Cyp2f2, Cyp39a1, Cyp3a41b, Cyp4v3, Cyp7a1, Cyp8b1, Dbt, Dct, Dcxr, Dpy19l1, Dpyd, Dtx3l, Ear1, Ear12, Ecm1, Ednrb, Egfr, Egr1,
Enho, Enpp2, Entpd8, Epx, Errfi1, Etnk2, Etnppl, Eva1a, F11, F5, F7, Fam47e, Fdx1, Fetub, Fgf1, Fggy, Fhad1, Fkbp1b, Foxa2, Foxq1, Fst, G6pc1, Gamt, Gatm, Gbp10,
Gbp6, Gch1, Gchfr, Rgs16, Gipc2, Gls2, Gnmt, Gpc3, Gpc4, Gpld1, Gpr155, Gpt2, Gpx7, Gramd1c, Gsta1, Gsta2, H2-T24, H2bc21, Hal, Hao2, Hc, Hes6, Hexb, Hgfac, Hjv,
Hp, Hpd, Hpgd, Hsd11b1, Hsd17b6, Hsd3b2, Ier2, Ifi202b, Ifi47, Ifih1, Igfbp3, Igfbp4, Igkv6-23, Iigp1, Inhca, Irf6, Itih1, Itih4, Iyd, Rbp2, Klf12, Klkb1, Lect2, Lhx2, Lims2,
LOC100504348, Lpin1, Lrg1, Lrrc3, Macrod1, Map2k6, Gckr, Mat1a, Matn2, Mbl2, Mgst2, Mogat2, Mug1, Mug3-ps, Mup7, Myl1, Myl9, Myo1b, Myo1c, Nat8f1, Ndrg2, Nlrp12, Nlrp6, Nr0b2, Nr1i3,
Ear2, Hrg, Nrn1, Ocstamp, Osgin1, Oxct1, Pah, Papss2, Pck1, Pcolce, Pde6c, Pdk2, Ggt1, Pglyrp1, Pglyrp2, Phlda1, Phlda2, Pipox, Pkdcc, Plcxd2, Plppr1, Plvap, Poc1b, Pon1, Pou2af1,
Ppara, Ppbp, Ppp1r3b, Ppp1r3c, Prlr, Proz, Pmp22, Pygb, Ramp2, Rarres2, Rasa3, Rdh9, Reps2, Rgs2, Rhbg, Rnf217, S1pr1, Saa4, Sardh, Sds, Scarb1, Sdc2, Serpina10, Serpina11, Serpina1c,
Serpina3a, Serpina3k, Serpina3m, Serpina3n, Serpina4-ps1, Serpina5, Spp1, Sh2d4a, Slc16a12, Slc17a2, Slc17a3, Slc22a7, Slc25a23, Slc25a47, Slc37a4, Slc39a14, Slc3a1, Slc45a3, Slc6a12, Slc8b1, Slco1a1, Smoc2, Snai2, Spns2, Srd5a1,
Stap2, Steap3, Stra6l, Sult1a1, Sult3a1, Susd1, Tars3, Tcim, Tdo2, Tent5a, Tes, Tff3, Tgm1, Tgtp1, Thrsp, Tie1, Timd2, Tkfc, Tmem141, Tmprss6, Tnnc2, Treml1, Tstd1, Tstd3, Ttc36,
Ttpa, Tuft1, Ugp2, Ugt1a10, Ugt2a3, Ugt2b1, Ugt3a2, Upb1, Upp2, Zfand4

Gene set: Perfluorooctanoic Acid 9554 mouse GSE13044 sample 3521
Study: GSE13044
